HMGA1 (DataSet_01_158)
Homo sapiens, KnockTF

Method: differential expression after knockdown or knockout of a transcription factor or cofactor; direction is not given

Most changed genes, in the source's order (500):
H2BC6, ARL2BP, TMCO1, SLC17A5, ETFRF1, ANKRD36B, KRTAP5-4, PSG7, ID2, BTNL8, SLC9A6, CCNE2, CAMK2N1, TPMT, AIDA, EXTL2, DRAM2, STX19, CSF2, AKAP6, B3GALT5, TMEM156, TUBA1B, ABCA1, STEAP3,
CXCL11, TAL2, SEPTIN2, MCAM, IPMK, SERTAD4, ID3, PLAT, SGK1, PSG4, GRB2, SUMO1P3, SUCLG2, MTRF1L, MPZL2, SLC26A2, IL24, OR6X1, RPS10P7, FBN1, TAF9B, NFIB, FSCN1, AMIGO2, INPP5A,
FOS, FFAR4, SPINK1, UBL3, TNS4, PKP2, SLC1A3, PORCN, APOL6, TMEM45B, HMGA1, HMGCS1, H4C13, RSAD2, SLC37A2, INHA, KRT86, CX3CR1, TGFBR2, PLAU, SLC14A1, CLCN4, CYP2F1, TREML4, NPBWR2,
KLRA1P, RPSA2, BOK, ZNF273, SVBP, SYP, SFXN1, ZNF572, TEDDM1, PDZK1, SYPL1, IFIT1, CPA4, TXNDC12, TNFSF15, CXCL10, OR6S1, SERBP1, MDK, TMEM267, JAG1, CSGALNACT1, GPR45, RNASE1, PLSCR4,
CRYZ, ZNF417, ADGRF1, TSPAN11, CD274, COXFA4, FST, GRAMD2B, CNDP2, C10orf55, PAGR1, VIPR1, SFRP2, NNMT, LAIR2, LOC92973, TAF1A, WDFY1, DNAJB4, IRAK2, LIPA, MSMO1, SLC40A1, PPARG, CILK1,
IFT80, LPCAT3, GCA, SERF1A, CLIP1, WSB2, SLC25A51, MT1JP, PSG8, DUSP1, AKTIP, CDH1, TMC7, IL11, UTS2B, PIGM, EXOSC1, ALPP, ST13P4, ZNF271P, PHC1, MSRB3, WIPF1, MYEOV, SRPRA,
KBTBD8, BTF3P11, DTD2, GDF15, CEP19, NR5A2, TYW1B, DNAJB6, SORL1, CPED1, RAB32, IL7R, HDIP1, SECTM1, PPP1CB, ZFP36, MAPRE1, MOB1A, HTR6, DIPK1A, CXADR, SEC24D, GPC6, SLC75A1, C5orf34,
POTEKP, CSRP1, ARHGAP18, UHMK1, SNTB1, OR51Q1, SSR3, WIPI1, SPRING1, HCAR2, FSTL5, HBEGF, ACSL5, CHN2, UBE2V2, NIPSNAP2, PGM3, DNAJC8, NR4A2, XAGE5, ISCU, LONRF1, EPAS1, C5, NANOGNB,
EID1, KRTAP2-2, ATP13A5, LY96, RHOD, CLDN1, AHI1, GPR20, MATN3, KCNJ10, INSIG1, MAP3K13, PLAAT3, PDE7B, ANGPTL7, SH3TC2, SERP1, ACBD7, LAYN, CARNMT1, RACGAP1, NPBWR1, MATN2, SPRR2A, ABCG2,
TAS2R41, HIPK3, BZW1, HSD3B1, ASIC1, TMEM154, MMD, NXPE3, LIX1, MTMR6, F2RL2, TDRD10, PDCD10, ID1, TAF9, POMZP3, RIGI, WEE1, HERC4, SCLT1, SGO2, APCS, PSG9, MINDY2, HOXD10,
PTAFR, UQCR10, APOBEC3C, GKN2, C7orf25, GOLT1B, IRAK4, ENY2, RECK, LIF, SNAP23, CYBRD1, RELL1, CPE, PIGO, RPL23AP82, RNF38, SDHC, FAM167B, EDN1, ARV1, IPO11, CMTM3, TGFBR3, LMNB1,
ARHGAP1, KLHL24, ENSA, HMGN2, SAMD9, TSLIG3A, TAPBPL, ACAT2, PLIN2, TFDP1, PPFIBP2, RTN4RL1, OMP, ZWILCH, OR6W1P, SAA1, TAS2R40, THAP5, ARPP19, H2BC3, CAVIN1, LAMC2, GASK1B, PTP4A1, HLA-DRB5,
TMEM60, LIPG, MDFIC, CDC42SE2, LINC00575, BMP2K, LYSMD3, CTH, GBP1, HTR4, PAPSS2, MBNL1, TIMD4, ETV4, ODC1, SERPINH1, HTR3D, ZBED5, CLPSL2, TGFA, BSND, HGSNAT, MPC2, GPR148, BARHL2,
ALDH1A3, RAB3C, EPDR1, NFYA, TMEM176A, TIPARP, CCNQ, FLVCR2, NPR3, ADGRL2, CCL7, DUSP10, SAT1, IFNK, HSPB8, ELOVL1, SCGB3A2, TOMM70, SREK1IP1, BLOC1S1, AVPI1, RASD1, GDF5, MARCO, DGKI,
OTOP1, RP9P, STARD4, TMEM254, PTX3, DPH3, NEXN, SBDS, EIF5A2, CCDC18, NBPF22P, TSPYL6, IARS1, PRR16, ZNF100, ADAM17, MINDY3, ME1, CCDC146, FBXW11, TMEM116, ABITRAM, CYP3A4, XCR1, ZBTB12,
IL17B, CEBPZ, RPRM, PIN4, PALLD, CEP112, SPATA21, ZNF519, HSPB1, RPS27L, CREB3L1, PPP1R3C, FMO5, IGLL1, RAD1, CIRBP, ZDHHC13, CETN3, PIK3C2B, TTPAL, C11orf68, SLC39A7, NINJ1, CD200, TRDN,
PDZK1IP1, DNM3, OIP5, SOCS1, NEK2, ZMYM1, CXCL16, CDHR4, SGPL1, SCD5, FRYL, CALHM3, CLEC6A, PRXL2B, BET1, RRAGD, PEX19, SEC24A, GPR37L1, PHLDA1, TAAR2, MYL9, NT5E, LORICRIN, FOSB,
FMO1, CASP7, GNG11, OR9A4, SSBP3, DRC8, UBE2F, ALKAL2, POLB, HCN3, RNF130, ASB2, LPXN, BHMT2, TBC1D23, BHLHA15, TGFBR1, GABARAPL1, COXFA4L3, PLA2G5, ZNF682, LIMS1, SLC7A14, COL4A2, PABIR2,
CMIP, CYP20A1, MAGED1, GPR3, PRXL2A, DNAH14, AKR1C1, RAD51, JMY, TTYH2, SERPINE2, SYT6, SEC22B, RMND1, PTPRE, OR2M5, CREB3L2, ARFIP1, HMGB2, GORAB, ERICH5, KRTAP4-5, PRSS50, ERCC6L, TMOD2,
OSTCP1, PGAP6, PIH1D2, OR51V1, GALNT15, ANP32E, SLC18A1, ORC5, GINS1, IFT74, SPRR1A, UPK3B, TMEM71, RPS6KC1, KIAA0232, ANKRA2, GALNT7, VEGFA, NMD3, LZIC, PIK3R3, SPATA31D3, NXPH1, OR9Q1, EVI2B
